Organism: Homo sapiens
Source: Harmonizome dataset LINCS L1000 CMAP CRISPR Knockout Consensus Signatures
Set type: gene perturbation
Association: gene-gene associations by differential expression of gene A following perturbation of gene B
Measurement: gene expression by L1000 assay

Increased expression (250):
XIC, ASS1, SLC26A3, SMC1A, SLC2A5, SNAI2, DNAJC12, WT1, CXCL10, CXCL13, BEX3, CXCL11, IL6R, H2AC6, CHGB, IFI27, LAPTM4B, FABP1, IRF1, DNAJA3, RELB, IL32, CDKN1A, GCH1, TNFSF10,
NEDD9, H2BC5, ZG16, CXCL3, KRT20, ARHGEF3, GBP2, OSBPL10, IL18, TNFRSF17, PRKACB, DDX3X, INPP4B, AOC1, TNFSF4, TNFAIP3, SST, WARS1, PITX3, ITM2C, MEP1A, PLPP1, ZBED2, PALLD, IKZF1,
BIRC3, VCAM1, TMEM176B, EGR1, JAM3, BPHL, FYB1, JCHAIN, CASP10, ST6GALNAC5, TAP1, KDM6A, CLIC5, SPINK4, SOD2, CLCA1, GNA11, NFKBIE, IL13RA2, FOXO1, MMP10, SLC38A1, LGALS3BP, TENT5A, AIM2,
MFAP5, ENPP2, AKAP12, CXCL9, ZNF91, KLK10, PSMB9, CCNB1, LRRC19, PCK1, MEOX2, TFEC, LITAF, SI, HMOX1, ABHD4, MATN2, RSAD2, PLA2G2A, TNFRSF10B, ZNF281, PEG3, PTP4A1, MBNL2, UGT2B17,
DST, SLC39A14, SELENOP, PLAT, MPHOSPH8, ATF3, TLR7, GULP1, CD38, NID1, PDGFD, MUC2, IRF9, IL1B, PIK3CA, CTTN, GBP1, CA2, CXCL2, CLTB, TSC22D2, TIPARP, ISG15, RNF167, KLF4,
SLC26A2, PCSK1, H2BC12, PHACTR2, ARID5B, NFKB1, MAN1C1, DENND1B, BTN3A3, PLIN2, ALDOB, MYO1D, RAB29, BRD4, TMEM59, RAB9A, EVI2A, UBA1, FAM30A, CRYAB, SLC31A2, RFTN1, DLK1, ITK, STK10,
ENPP1, SOX4, IFI44L, CPE, HSP90AA1, GNAS, LYPD1, RNF6, DNAJB9, IRS2, RAB32, SPRED2, TARP, LRRC1, LPIN1, SQSTM1, HSD11B2, IFI6, RBM34, ADAMDEC1, TIMM22, H1-2, GEM, HECA, FILIP1L,
MVP, CALD1, WASL, THBS1, SGCE, ELOVL5, STK17A, SCG5, CHRNA1, CLU, MS4A12, ZC3H12A, LAMB1, ANKRD10, GPRC5B, DNAJC6, LPAR1, TRIM14, GREB1, DAXX, FHL2, F2RL1, FKBP11, KLF6, CCN3,
DEFA5, KLF9, ERAP2, ETNK1, CLGN, PDZK1IP1, OPTN, AREG, STAT1, FNDC3B, UBE2L6, IL6, IFI35, ABCA8, L1CAM, EPYC, QPCT, LGALS4, ASNS, MAP7, HPGDS, IL1A, SP110, HEPH, IL11,
CEACAM7, NFKBIA, RC3H2, TDP2, GCG, TSPAN8, GPR137B, PRUNE2, NAT1, HTR2B, SCRG1, ZNF165, WDR1, NPTX2, CUX1, PIEZO2, RNF103, RNF144A, ADAMTS1, SFRP4, NEUROD1, TAC1, PLAGL1, RTCA, MAGED2

Decreased expression (249):
RPS4Y1, KDM5D, EIF1AY, S100A8, TACSTD2, DDX3Y, S100A9, KRT15, SSBP2, CSTA, KRT5, S100A7, USP9Y, SPRR3, ALDH3A1, SERPINB3, LSM5, ADI1, LYZ, SPRR1B, RAB25, SPINK5, LTF, G0S2, CETN2,
AZGP1, LGALS1, CRIP1, POSTN, HMGB2, NFATC3, WFDC2, FGFR3, PPP1R3C, VTCN1, LGR5, IMPA2, TPPP3, LY6D, SCGB1A1, SMAGP, LTBP1, SFTPA2, SLC2A3, ANP32E, HMGB3, ESRP2, GABRP, KRT19, SPRR1A,
CRYBG1, PPL, PTPN13, KRT6A, ARID4A, LYN, MUC5AC, HLA-DQA1, HS2ST1, RPA3, PFKL, STEAP1, NME4, RELN, CFD, SRC, NUSAP1, KRT6B, EFEMP1, WNT5A, HOPX, FABP5, CALML3, SLC75A1, SFTPC,
CDH3, TMEM45A, PRKY, NQO1, NPM3, LMO3, SYNGR3, SPRR2B, GLUL, TAGLN, KRT16, SQLE, CSTB, KIF20A, CES1, KRT13, STAT5B, ATP1A2, MYH11, ID1, IARS2, TP63, PODXL, IDH2, SERPINB4,
PLBD1, GGCT, AKR1C2, LIG1, PAPSS1, PKP3, PI3, PSCA, CEACAM6, TESC, CRABP2, LTA4H, RAB4A, SRGN, EXPH5, CHI3L1, SUMO3, PITX1, PKP1, ELOVL6, TYRP1, NINL, LGALS3, TPSAB1, SFN,
HPGD, NTRK2, CYBA, PROM1, PTPRN2, DUOX1, MDFIC, MLPH, EPHX3, CIB1, GRAMD4, TOP2A, CNTN1, CCNF, NOTCH3, NBEAL2, PGC, NRIP3, GALNT6, AKAP1, SERPINB2, LY6E, CTSH, TSPO, RANBP1,
ENTREP1, S100A2, DLG3, CEP55, TFF3, TMEM109, IGFBP6, ENG, SFRP1, SELENOW, SLC37A4, NUDT1, POLR2L, PLIN1, LRP1, DPYSL2, SLC27A5, NR2F1, CD9, COL1A2, SERPINB5, MYB, GLB1L2, SNRNP25, ATP6V0E2,
LGMN, PTPN18, PRKAR2B, TYROBP, CRNN, ZDHHC11, FLNA, DNAJC9, ADK, COL3A1, PRC1, GINS2, CCKBR, PCP4, ALDOC, UBE2E3, CENPF, NDRG2, LDB2, STEAP3, ACTG2, CNN1, IFT57, PRKCB, ACAT2,
RTN3, S100A11, TMEM168, FZD6, ST3GAL5, RAB11A, ABCA3, KRT17, RACGAP1, ABCD3, CRLF1, CYB5A, MAD2L1, BHLHE40, FOXJ1, DLGAP5, KRT18, FCGRT, YWHAE, CRIP2, ARHGEF4, TSPYL5, GABBR1, LRIG1, TBC1D31,
GAD1, IGSF3, CA9, PSRC1, FRZB, ERBB4, OAT, DES, THYN1, SORD, ZNF185, AKR7A2, IL1RN, ZDHHC13, LPCAT1, PPM1H, IVL, FABP4, ACO1, TRIM29, MRPL23, FUBP1, ASPH, EPCAM

Gene set: AMD1
adenosylmethionine decarboxylase 1. This gene encodes an important intermediate enzyme in polyamine biosynthesis. The polyamines spermine, spermidine, and putrescine are low-molecular-weight aliphatic amines essential for cellular proliferation and tumor promotion. Multiple alternatively spliced transcript variants have been identified. Pseudogenes of this gene are found on chromosomes 5, 6, 10, X and Y. [provided by RefSeq, Dec 2013] (NCBI Entrez Gene Database, 262)
Link: https://ncbi.nlm.nih.gov/gene/262
